Organism: Homo sapiens
Source: Enrichr library RNAseq Automatic GEO Signatures Human
Set type: genes differentially expressed between conditions of a GEO RNA-seq study

Up-regulated or higher (250):
ABCD1, AC002310.11, AC002398.9, AGPAT4, AK5, ALOX5AP, ANGPT4, ANKRD12, ANPEP, ANXA4, AP000769.1, APOL1, APOL2, APOLD1, AREG, ARHGEF3, ARSD, ARTN, ARX, ASAP3, ASPHD1, ATL1, ATP6V1H, ATXN1, BCL3,
BHLHE41, BLCAP, BST2, BTBD9, BTG2, C3AR1, C8orf82, CAP2, CAPN5, CCDC92, CD86, CDKN1B, CHN2, CHPF, CHST12, CHST6, CLBA1, CLEC14A, COTL1, CRIP2, CRMP1, CSRNP1, CST3, CSTB, CTSB,
CTSO, CYRIA, DGKI, DLX2, DNAJB2, DNAJC22, DOK4, DOK5, DOK6, DYNLT1, ECM2, EPHA7, EVI5L, FER1L4, FGD3, FMOD, FPR1, FRAT1, FUCA1, FZD8, GABARAPL1, GALNT3, GAS1, GBP1, GBP2,
GIPC1, GJA5, GNG11, GNG7, GOLGA7, GPRC5C, GREM1, GYG1, H2AC19, H2AC6, H2BC12, H2BC21, H2BC5, H3C6, H4C9, HDAC11, HERC6, HIC1, HLA-DMB, HLA-DOA, HOXA10, HOXA7, HSPA1A, HSPA1B, HSPA6,
ID1, ID2, IER5L, IFIT1, IRAK2, ISG15, ITGA9, ITGAM, JMJD6, KCNK10, KCNK3, KIAA0513, KIF7, KIFC3, LAMP1, LAPTM5, LGALS9, LMBR1L, LMBRD1, LMO2, LPAR6, LRRC24, LRRK2, LTK, MAP7,
MAPK11, MARCHF2, MARVELD1, MELTF, MLC1, MMP17, MVP, MX2, MXD4, MXRA7, MYL5, MYO1D, NACC2, NCALD, NFAM1, NHERF2, NKD2, NLRP1, NME3, NR4A1, NR4A2, NR4A3, NRXN3, NT5E, NTNG2,
NUDT16L1, OS9, OSTM1, P2RX5, PALM, PARP10, PBX3, PBXIP1, PCBD1, PCTP, PDGFD, PHOSPHO1, PI16, PIK3R6, PINK1, PLAAT4, PLD1, PLEC, PLEKHA1, PLEKHA4, PLEKHB1, PNRC1, PON2, PPIC, PPM1N,
PROCR, PRPH, PSAP, QPRT, RAB31, RARG, RASA4, RASGEF1B, RDX, REEP6, RGL1, RGS1, RIN2, RNF19B, ROBO3, RP4-740C4.5, RPS6KA2, RSAD2, RTN2, SAMD11, SAMD4A, SEMA4C, SERPINI1, SERTAD1, SERTAD3,
SESN1, SESN3, SGK1, SH2D2A, SH3TC1, SLC17A5, SLC25A36, SLC2A5, SLC44A5, SMAD6, SMAD7, SMAD9, SMIM14, SMIM3, SMOX, SMPD1, SOCS2, SORBS3, SPTLC3, SQSTM1, ST3GAL5, ST6GAL1, STMN3, STX12, STX4,
SUSD4, TARS3, TBKBP1, TK2, TLL2, TMEM119, TMEM150A, TMEM250, TPBG, TPRG1L, TRIB2, TSPAN17, TUBG2, TXN, UBE2H, UBE2W, ULBP2, UST, VEGFC, VWA5A, VWA5B2, WLS, WWC2, YPEL5, ZNF862

Down-regulated or lower (250):
AC004381.6 AK4 APOBEC3B ARHGAP11B ARHGEF39 ASF1B ATAD5 AUNIP AURKB BIRC5 BLM BUB1 BUB1B C12orf75 C21orf58 CCDC69 CCNA2 CCNB1 CCNB2 CCND3 CCNF CDC20 CDC25B CDC45 CDC6
CDCA2 CDCA3 CDCA5 CDCA7 CDCA7L CDCA8 CDK2 CDT1 CENPA CENPE CENPI CENPU CEP120 CEP55 CEP72 CHAF1A CHAF1B CHEK1 CHTF18 CIDEB CIP2A CLSPN CORO1A CORO6 CSPG4
CTD-2116N17.1 CTNNAL1 CXCR4 DCLRE1B DDB2 DDIAS DDX11 DEPDC1 DEPDC1B DERL3 DHFR DLGAP5 DMC1 DNA2 DONSON DTL DVL2 E2F1 E2F2 E2F8 EME1 ENOSF1 ERCC6L ESPL1 ETV4
FADS1 FAM111B FAM81A FANCA FANCD2 FANCG FANCI FCRLA FIGNL1 FIRRM FOXM1 FYTTD1 GALC GATM GCH1 GINS1 GINS3 GINS4 GLYR1 GPSM2 GRK6 GTSE1 H2AX HASPIN HJURP
HMGB3 HMGCS1 HMMR HPDL HROB ICMT IGLL1 IGLL5 IPO5 IQGAP3 IRF8 ISCA1 ITPRIPL1 KIF11 KIF15 KIF18B KIF20A KIF22 KIF23 KIF2C KIF4A KIFC1 LBR LIG1 LIN28B
LNPK LSS MAD2L1 MAT2B MCM10 MCM2 MCM3 MCM4 MCM5 MCM6 MCM7 MCM8 MEIS2 MELK MLEC MSH2 MSH5 MSH6 MTHFD1 MTPN MYBL2 MYO19 N4BP3 NAA50 NCAPG
NCAPG2 NCAPH NEIL3 NEK2 NET1 NRM NUP62CL NUSAP1 ORC1 ORC6 PAQR4 PARPBP PDPN PHF19 PIF1 PIM1 PIMREG PKMYT1 PLK1 PLK4 PLXNB2 POC1A POGLUT1 POLD1 PPP1R8
PRC1 PREB PRIM1 PROM1 PRR11 PSRC1 RAB5B RACGAP1 RAD51AP1 RAD54L RADX RBL1 REC8 RECQL4 RFC3 RFC5 RPA2 RPL7L1 RRM1 RRM2 RTKN2 RTN4R SAPCD2 SCD SETD7
SGO2 SH2D3C SHCBP1 SIT1 SKA3 SLC25A10 SLC25A11 SLC29A1 SLC37A4 SLC43A3 SLC7A3 SLFN13 SPAG5 SPIB STIL SUV39H1 SUV39H2 TACC3 TAF11 TCF19 TEDC2 TERT TIMELESS TK1 TMEFF1
TMPO TNFAIP8 TOP2A TOX4 TPX2 TRAIP TRIP13 TROAP TSPYL2 TTF2 TTK TUBA8 TUBB UBE2C UGT3A2 UHRF1 VPREB3 WDR62 WDR76 WDR90 WEE1 WT1 ZNF367 ZNF714 ZWINT

Gene set: H3K79Me2 Pan-Cancer Prom1 Cd133 GSE135023 1
Study: GSE135023
